# LINC00667-ASO_G0263753_AD_01-DEGs

Organism: Homo sapiens
Source: Enrichr library FANTOM6 lncRNA KD DEGs
Set type: genes differentially expressed after knockdown, knockout, mutation or overexpression of the named gene
Resource: https://fantom.gsc.riken.jp/6/

Down-regulated or lower (12):
PPP2CB, CENPU, LINC00667, RNF34, SRPK1, TRMT9B, C9orf43, PCED1B, MMS22L, MSRA, RGS7, ADIPOR2
